Organism: Homo sapiens
Source: CM4AI KOLF21J CRISPRi Gene Perturbation Atlas, Harmonizome

Up-regulated genes (249):
DNAH8, DSG3, SFXN4, COL7A1, EXOC6B, TEC, OR52E5, NANOS3, PRSS55, TCEA3, AANAT, ZNF528, FOXA2, SLC23A3, S100B, GDF6, SPAST, KITLG, SLC10A6, RIPK3, RBM46, AKR7L, OIT3, ALX4, CCDC190,
PDCD1LG2, FBXO36, ANKS4B, FAM3C, HRH4, MS4A15, TEX38, CDH10, SAMD11, KCNK2, CGAS, SLC2A7, PRAP1, OR2AT4, KLK5, CFAP298, FAM228A, CD300A, LMOD2, SPDYE10, QNG1, OTC, CLEC3A, LIPH, TNFSF10,
SOX15, KLHL10, ALDOB, MCEE, KLHL34, GNA14, XCR1, BARHL1, NPAS4, EDA, PCDHA6, LOC107986837, CDH6, BPIFB1, ELF4, HLF, TBCD, LCT, TENM1, PCDHB10, LAMP3, CLDN34, PARP16, PKP2, RGS8,
WDR45, NECTIN4, EPPIN, GATA4, MAP1LC3C, VTN, CACNG3, LRRN4, ITGA8, LRRC56, UCHL5, TAF7L, POLN, SPRR2A, STBD1, TC2N, GNAI2, STX11, NASP, HNRNPR, EXOC3L1, BMF, CCDC154, ASCL3, RGCC,
ACE2, MAP3K7CL, ALDH3A1, DDX47, CYB561D1, KCNH6, ARRDC2, ZNF160, APOL4, FIBIN, STING1, ATG5, NPNT, ENTPD6, ZNHIT2, SPACDR, PKD2L1, TNFRSF6B, PCDHGA3, SNCAIP, SPINK9, GPR75, ABCA4, PCDHGA9, SLPI,
MPP4, COX8C, MB, GPR151, SLC35G6, C11orf87, DPH7, LTF, CCR9, CRISPLD1, SLC22A13, LEFTY2, KCNE2, GBP3, LRBA, UGT1A8, HPF1, TMPRSS11A, CABCOCO1, SHD, TP53AIP1, FGFBP1, AJM1, ADTRP, AMZ1,
NUTM2E, SPAG16, NPC2, TMPRSS15, CES3, SPEGNB, SMIM38, ARHGAP20, TMEM176B, TET1, LY6G6C, CLCF1, GSAP, B3GNT8, FERMT1, CLDN18, PDC, ID1, IL33, RDH11, ADGRB3, LRRC43, KLK4, PRKAR1A, PDE4B,
LRRIQ4, CARD19, OAS3, OOSP1, YTHDF3, NKPD1, CSPG4, RRH, EPHA10, CD80, CD79A, MEPE, VCX3B, CCDC163, SPATA9, RBM24, MINAR2, SLC5A1, TMEM82, ALPK2, TEX19, ENTPD8, LOXL4, UCKL1, TIMD4,
NMRAL1, SRL, GBP6, LRRC15, MAPK11, ELOVL1, SNX30, TPPP2, STX19, TMEM275, DKK2, GOLGA6L2, IRF8, SPMIP9, TAF1L, CD8A, ADH1B, GSDMB, TEX101, FITM1, IL31RA, LTC4S, TDO2, SPINK14, C6orf58,
SNRPA, C17orf78, SCRT2, GPT, ABTB1, EPHB2, RBM39, TRIM72, MAP3K19, MMP10, TMEM45A, ZNF660, RSPH4A, UQCRC2, PLA1A, FNDC3B, BTNL8, LUZP1, PARL, PMP2, RIMS2, LCN2, LRCH1, KIAA1210

Silenced gene: FGD4
